Cell-essential genes from a targeted transcription factor screen in SUIT-2
Homo sapiens, BioGRID ORCS

this is not a genome-wide screen; the authors screened a targeted transcription factor domain library in AML versus non-AML cells

Cells: SUIT-2 (Pancreatic Cancer Cell Line)
Setup: Timecourse, 12 Doublings
Phenotype: cell proliferation
Library: CRISPRn Targeted Transcription Factor Domain Library (Vakoc, 2018) (CRISPRn, knockout, Cas9)
Format: Pool, negative selection
Genes scored: 1427
Analysis: Log2 Fold Change (L2FC)
Hit criterion: Score.1 (CRISPR Score (CS)) < -1.5
Study: Tarumoto Y (2018), PMID 29526696

Hits (68):
- NFYA (nuclear transcription factor Y subunit alpha): CRISPR Score (CS) -7.13
- THAP1 (THAP domain containing 1): CRISPR Score (CS) -5.97
- ZNF207 (zinc finger protein 207): CRISPR Score (CS) -5.83
- CDC5L (cell division cycle 5 like): CRISPR Score (CS) -5.39
- MAX (MYC associated transcriptional regulator X): CRISPR Score (CS) -5.23
- NRF1 (nuclear respiratory factor 1): CRISPR Score (CS) -5.09
- ZBTB17 (zinc finger and BTB domain containing 17): CRISPR Score (CS) -5.04
- YY1 (YY1 transcription factor): CRISPR Score (CS) -4.75
- NFYC (nuclear transcription factor Y subunit gamma): CRISPR Score (CS) -4.69
- THAP11 (THAP domain containing 11): CRISPR Score (CS) -4.62
- ZPR1 (ZPR1 zinc finger): CRISPR Score (CS) -4.43
- TTF1 (transcription termination factor 1): CRISPR Score (CS) -4.42
- TERF2 (telomeric repeat binding factor 2): CRISPR Score (CS) -4.34
- SNAPC4 (small nuclear RNA activating complex polypeptide 4): CRISPR Score (CS) -3.89
- UBTF (upstream binding transcription factor): CRISPR Score (CS) -3.74
- HINFP (histone H4 transcription factor): CRISPR Score (CS) -3.55
- CTCF (CCCTC-binding factor): CRISPR Score (CS) -3.48
- ZZZ3 (zinc finger ZZ-type containing 3): CRISPR Score (CS) -3.48
- YBX1 (Y-box binding protein 1): CRISPR Score (CS) -3.43
- SCX (scleraxis bHLH transcription factor): CRISPR Score (CS) -3.39
- MYC (MYC proto-oncogene, bHLH transcription factor): CRISPR Score (CS) -3.32
- THAP12 (THAP domain containing 12): CRISPR Score (CS) -3.29
- ZNF335 (zinc finger protein 335): CRISPR Score (CS) -3.17
- ATF4 (activating transcription factor 4): CRISPR Score (CS) -3.11
- GFI1 (growth factor independent 1 transcriptional repressor): CRISPR Score (CS) -2.85
- CEBPZ (CCAAT enhancer binding protein zeta): CRISPR Score (CS) -2.85
- SRF (serum response factor): CRISPR Score (CS) -2.81
- ZBTB11 (zinc finger and BTB domain containing 11): CRISPR Score (CS) -2.76
- RARB (retinoic acid receptor beta): CRISPR Score (CS) -2.76
- TERF1 (telomeric repeat binding factor 1): CRISPR Score (CS) -2.69
- POU2F1 (POU class 2 homeobox 1): CRISPR Score (CS) -2.67
- GTF3A (general transcription factor IIIA): CRISPR Score (CS) -2.58
- TCF7L2 (transcription factor 7 like 2): CRISPR Score (CS) -2.57
- NFYB (nuclear transcription factor Y subunit beta): CRISPR Score (CS) -2.57
- ZNF143 (zinc finger protein 143): CRISPR Score (CS) -2.34
- HSF1 (heat shock transcription factor 1): CRISPR Score (CS) -2.3
- ZNF407 (zinc finger protein 407): CRISPR Score (CS) -2.26
- HNF1B (HNF1 homeobox B): CRISPR Score (CS) -2.25
- TCF7L1 (transcription factor 7 like 1): CRISPR Score (CS) -2.23
- FOXD4L6 (forkhead box D4 like 6): CRISPR Score (CS) -2.19
- RELA (RELA proto-oncogene, NF-kB subunit): CRISPR Score (CS) -2.12
- SETDB1 (SET domain bifurcated histone lysine methyltransferase 1): CRISPR Score (CS) -2.02
- IKZF4 (IKAROS family zinc finger 4): CRISPR Score (CS) -2.01
- SMARCE1 (SWI/SNF related BAF chromatin remodeling complex subunit E1): CRISPR Score (CS) -1.99
- FOXD4L5 (forkhead box D4 like 5): CRISPR Score (CS) -1.93
- HOXB5 (homeobox B5): CRISPR Score (CS) -1.92
- RARA (retinoic acid receptor alpha): CRISPR Score (CS) -1.89
- ZNF48 (zinc finger protein 48): CRISPR Score (CS) -1.85
- EN2 (engrailed homeobox 2): CRISPR Score (CS) -1.81
- FOXD4 (forkhead box D4): CRISPR Score (CS) -1.79
- DMRTB1 (DMRT like family B with proline rich C-terminal 1): CRISPR Score (CS) -1.77
- LHX1 (LIM homeobox 1): CRISPR Score (CS) -1.76
- ZNF574 (zinc finger protein 574): CRISPR Score (CS) -1.74
- PBRM1 (polybromo 1): CRISPR Score (CS) -1.73
- SP1 (Sp1 transcription factor): CRISPR Score (CS) -1.71
- GATA6 (GATA binding protein 6): CRISPR Score (CS) -1.67
- KLF10 (KLF transcription factor 10): CRISPR Score (CS) -1.64
- HMGB1 (high mobility group box 1): CRISPR Score (CS) -1.61
- SREBF1 (sterol regulatory element binding transcription factor 1): CRISPR Score (CS) -1.61
- ZIC2 (Zic family zinc finger 2): CRISPR Score (CS) -1.61
- GRHL3 (grainyhead like transcription factor 3): CRISPR Score (CS) -1.59
- GABPA (GA binding protein transcription factor subunit alpha): CRISPR Score (CS) -1.58
- KLF3 (KLF transcription factor 3): CRISPR Score (CS) -1.58
- ZNF696 (zinc finger protein 696): CRISPR Score (CS) -1.56
- FOSL1 (FOS like 1, AP-1 transcription factor subunit): CRISPR Score (CS) -1.55
- FOXB2 (forkhead box B2): CRISPR Score (CS) -1.55
- TFAM (transcription factor A, mitochondrial): CRISPR Score (CS) -1.52
- NR5A1 (nuclear receptor subfamily 5 group A member 1): CRISPR Score (CS) -1.52
